Organism: Homo sapiens
Source: Harmonizome dataset Tahoe Therapeutics Tahoe 100M Perturbation Atlas
Set type: drug perturbation
Association: gene-drug perturbation associations by differential expression of gene following drug perturbation
Measurement: gene expression by RNA-seq

Increased expression (100):
HSP90B1, HSPA5, MBNL2, GFPT1, DNAJC3, PDIA3, CANX, NDRG1, P4HB, DSCAM, TTC3, CALR, GOLGB1, SEC31A, P4HA1, EIF1, COG6, TOP2A, SEC24D, CALU, HDLBP, SUCO, ERRFI1, MORF4L2, GOLGA2,
LMAN1, ACBD3, LMO7, GOLGA4, AGR2, ARL6IP1, PDXDC1, PDIA4, PJA2, COPA, SEC24A, NUCB2, EIF2AK3, TMEM263, IRF1, COPB1, PABPC1, RAB1A, FNDC3A, AKAP9, GBE1, MON2, UGDH, ADM, HM13,
ZKSCAN1, TMED2, DSTN, SERP1, SRP54, TM9SF2, MLEC, ZNF841, PRRC1, PDIA6, TNFRSF10B, TMF1, ARF4, PIK3C2A, COPB2, FHIP1A, UBC, DIS3, BHLHE40, SSR1, ANKHD1, PGM3, OGA, PPP1R15A, CCDC186,
HYOU1, BNIP3L, SF3B1, MBOAT2, KDM3A, SEC61A1, HERPUD1, AHI1, PCBP2, SPDYA, PMM2, SAMD4A, MINDY2, SMIM14, CENPF, RNF149, CDHR2, TPT1, GOLGA3, DSPP, SEC63, RAB2A, SCFD1, DHRS3, SEL1L

Decreased expression (100):
- EPSTI1 (epithelial stromal interaction 1)
- ARHGAP26 (Rho GTPase activating protein 26)
- RNF213 (ring finger protein 213)
- STS (steroid sulfatase)
- GMDS (GDP-mannose 4,6-dehydratase)
- STAT1 (signal transducer and activator of transcription 1)
- RABGAP1L (RAB GTPase activating protein 1 like)
- XAF1 (XIAP associated factor 1)
- RIGI (RNA sensor RIG-I)
- PRKCA (protein kinase C alpha)
- LYZ (lysozyme)
- CHST11 (carbohydrate sulfotransferase 11)
- TSHZ2 (teashirt zinc finger homeobox 2)
- MX1 (MX dynamin like GTPase 1)
- MSI2 (musashi RNA binding protein 2)
- SYNE2 (spectrin repeat containing nuclear envelope protein 2)
- C6orf132 (chromosome 6 open reading frame 132)
- MX2 (MX dynamin like GTPase 2)
- SP100 (SP100 nuclear body protein)
- TRIO (trio Rho guanine nucleotide exchange factor)
- SLC12A2 (solute carrier family 12 member 2)
- ITGA6 (integrin subunit alpha 6)
- PARP14 (poly(ADP-ribose) polymerase family member 14)
- IFIT3 (interferon induced protein with tetratricopeptide repeats 3)
- ATP11A (ATPase phospholipid transporting 11A)
- PLSCR1 (phospholipid scramblase 1)
- PLA2G2A (phospholipase A2 group IIA)
- MAML2 (mastermind like transcriptional coactivator 2)
- CATSPERB (catsper channel auxiliary subunit beta)
- EPHB2 (EPH receptor B2)
- LPP (LIM domain containing preferred translocation partner in lipoma)
- ATP10B (ATPase phospholipid transporting 10B (putative))
- DDX60L (DExD/H-box 60 like)
- RSAD2 (radical S-adenosyl methionine domain containing 2)
- NPSR1 (neuropeptide S receptor 1)
- SPATA13 (spermatogenesis associated 13)
- PARP4 (poly(ADP-ribose) polymerase family member 4)
- TRERF1 (transcriptional regulating factor 1)
- IFI6 (interferon alpha inducible protein 6)
- ZBTB20 (zinc finger and BTB domain containing 20)
- ETV6 (ETS variant transcription factor 6)
- SSH2 (slingshot protein phosphatase 2)
- IFIT2 (interferon induced protein with tetratricopeptide repeats 2)
- EXT1 (exostosin glycosyltransferase 1)
- ERBIN (erbb2 interacting protein)
- VCL (vinculin)
- EIF2AK2 (eukaryotic translation initiation factor 2 alpha kinase 2)
- ABCA1 (ATP binding cassette subfamily A member 1)
- ZMYND8 (zinc finger MYND-type containing 8)
- GCLC (glutamate-cysteine ligase catalytic subunit)
- SNTB1 (syntrophin beta 1)
- LCN2 (lipocalin 2)
- TMC5 (transmembrane channel like 5)
- BTBD9 (BTB domain containing 9)
- DNAJC15 (DnaJ heat shock protein family (Hsp40) member C15)
- DGKH (diacylglycerol kinase eta)
- FMN1 (formin 1)
- NAALADL2 (N-acetylated alpha-linked acidic dipeptidase like 2)
- INPP4B (inositol polyphosphate-4-phosphatase type II B)
- DDX60 (DExD/H-box helicase 60)
- MAP7 (microtubule associated protein 7)
- OAS2 (2'-5'-oligoadenylate synthetase 2)
- NCOA7 (nuclear receptor coactivator 7)
- SAMD12 (sterile alpha motif domain containing 12)
- HCN1 (hyperpolarization activated cyclic nucleotide gated potassium channel 1)
- IMMP2L (inner mitochondrial membrane peptidase subunit 2)
- NCKAP5 (NCK associated protein 5)
- ANKRD10 (ankyrin repeat domain 10)
- MUC13 (mucin 13, cell surface associated)
- PTGR1 (prostaglandin reductase 1)
- PMP22 (peripheral myelin protein 22)
- RAD51B (RAD51 paralog B)
- DOCK1 (dedicator of cytokinesis 1)
- NKD1 (NKD inhibitor of Wnt signaling pathway 1)
- MCU (mitochondrial calcium uniporter)
- PRKCE (protein kinase C epsilon)
- BCL2L1 (BCL2 like 1)
- AGAP1 (ArfGAP with GTPase domain, ankyrin repeat and PH domain 1)
- LAMA4 (laminin subunit alpha 4)
- PLCB1 (phospholipase C beta 1)
- NFAT5 (nuclear factor of activated T cells 5)
- IGF1R (insulin like growth factor 1 receptor)
- MACC1 (MET transcriptional regulator MACC1)
- CUX1 (cut like homeobox 1)
- ARHGEF38 (Rho guanine nucleotide exchange factor 38)
- NR6A1 (nuclear receptor subfamily 6 group A member 1)
- TNFSF10 (TNF superfamily member 10)
- SORBS1 (sorbin and SH3 domain containing 1)
- SAMD9 (sterile alpha motif domain containing 9)
- RUNX1 (RUNX family transcription factor 1)
- LRCH1 (leucine rich repeats and calponin homology domain containing 1)
- CMPK1 (cytidine/uridine monophosphate kinase 1)
- BICRAL (BICRA like chromatin remodeling complex associated protein)
- NF1 (neurofibromin 1)
- FNDC3B (fibronectin type III domain containing 3B)
- FOXP1 (forkhead box P1)
- JUN (Jun proto-oncogene, AP-1 transcription factor subunit)
- ZNFX1 (zinc finger NFX1-type containing 1)
- OAS3 (2'-5'-oligoadenylate synthetase 3)
- MECOM (MDS1 and EVI1 complex locus)

Gene set: Darolutamide_COLO 205
Darolutamide perturbation in COLO 205 cell line (Tahoe Therapeutics)
